Organism: Homo sapiens
Source: CM4AI KOLF21J CRISPRi Gene Perturbation Atlas, Harmonizome

Up-regulated genes (205):
INSYN2A, RBM27, SFRP4, LRRC61, RNF113B, ZNF541, BIRC3, SCRT1, NKX6-3, EPCIP, VPS51, XKR8, PCDH17, SLC10A1, RXFP2, RSPO2, TPM2, OR5B3, SH2D6, REC114, SPHKAP, TPPP, AQP3, EGFLAM, TRO,
CRIP1, ITM2B, SLC22A25, NOS2, LRRN4, CYB5R2, DTX3L, SLC6A5, CLDN34, FYB2, SCNN1B, HSD3B7, CRYBB2, GCM2, CARHSP1, PLK5, TMPRSS13, NFE2, AQP10, C1QTNF2, C2CD4B, SFXN3, COLEC10, CAPS, OASL,
LIF, RER1, CELA2A, CSF1, DDX6, CAPN14, AKR1C1, ICAM4, MAGEA2B, SFRP5, CRX, CSTA, BRK1, ANKRD7, DOK5, IFRD1, OR52P1, GLIPR1L2, FSHR, TYRP1, LYRM4, PNLIPRP1, GARIN2, GARIN1A, EFCAB12,
VWA3A, LCNL1, S100G, FBXO30, ANO3, GDPD4, ZPR1, ARID5A, MTMR11, ETV3L, ODAPH, CDC45, RSPH10B2, CPLANE2, CCDC13, TBC1D10B, S100A1, IRAG2, GJB1, CPA5, SULT1A3, FMO2, PADI4, LY6H, PRSS38,
ADRA2A, TNFRSF4, CMTM5, STPG3, CD7, SPDYE2B, SIPA1, CACNG3, OR10R2, WFDC8, RSAD2, AGT, DUOX2, RNH1, MSX1, BCL2L15, SLURP2, AIFM3, PHF12, SQOR, UGP2, FAIM2, HMX3, SFRP1, SERPINA11,
PSKH2, UBXN10, ASB12, INPP5D, ZNF841, TLR9, ZBTB16, VAX2, SCN2B, UPB1, ACKR2, CDH22, THRSP, SCGB1A1, CDCP2, HUS1B, GPR62, EIF2S3B, UFC1, SNAPC4, UCP3, FAM3D, POM121L2, CD28, CYP4B1,
SYCP2, GJB3, TEX46, UBC, ANXA2R, CLEC5A, KRT17, AWAT1, PARP10, ANKRD2, STXBP2, IGFBPL1, RHEX, PLAC8, ARHGAP36, ABCC11, KIF4B, HSPB6, SPINK14, PSORS1C2, GOLGA7B, ATP6V0D1, CGB3, ALDH8A1, RAB27B,
PLEK2, ELF4, RAB44, LAMTOR1, S100A2, INPP5K, TACO1, QRFP, PRR35, UPK3B, KLK3, CFAP54, PFAS, FCAR, SLC26A3, PNLIPRP2, KCNN4, SYTL5, CHAD, FGR, ATP5MGL, TMED6, KRTAP5-2, LOC122539214, CLDN23,
PCDHGB5, IL4, BMP3, MIS12, SCAND3

Silenced gene: HAX1
